Organism: Homo sapiens
Source: Enrichr library LINCS L1000 Chem Pert
Set type: genes differentially expressed after treatment with a drug or compound
Resource: https://clue.io/

Up-regulated or higher (43):
GRID2, SOS2, C2CD5, GYS1, DRD2, UBE2C, KLF3-AS1, DLEC1, JUN, CDH3, CYP2W1, DCAF10, ASCL1, WNT6, IMPG1, ANP32A, COL8A2, CDHR1, CPD, CTF1, CEP76, B4GALT1, ASRGL1, ADCY2, RRP8,
PODNL1, RBM15B, CPA4, ASMT, DYNC2LI1, ADH5, PTK2B, HSD17B11, ERLIN1, TRIM13, MNAT1, CD40, HDAC6, CA4, MAIP1, SNCA, CLCNKB, NPRL3

Down-regulated or lower (14):
- AGPAT4 (1-acylglycerol-3-phosphate O-acyltransferase 4)
- BEX4 (brain expressed X-linked 4)
- BNC2 (basonuclin zinc finger protein 2)
- CAPZA2 (capping actin protein of muscle Z-line subunit alpha 2)
- DCAF11 (DDB1 and CUL4 associated factor 11)
- DCAF6 (DDB1 and CUL4 associated factor 6)
- DNAJC6 (DnaJ heat shock protein family (Hsp40) member C6)
- DRD1 (dopamine receptor D1)
- GHRHR (growth hormone releasing hormone receptor)
- GNAS (GNAS complex locus)
- PPP6R1 (protein phosphatase 6 regulatory subunit 1)
- PRL (prolactin)
- RBMX (RNA binding motif protein X-linked)
- TEAD3 (TEA domain transcription factor 3)

Gene list: CPC006 HA1E 6H-lonidamine-177.6
